# BRD-A03816571_CP 55,940_PC3_24.0_h_10.0_um

Organism: Homo sapiens
Source: Harmonizome dataset LINCS L1000 CMAP Signatures of Differentially Expressed Genes for Small Molecules
Set type: small molecule perturbation
Association: gene-small molecule associations by differential expression of gene following small molecule perturbation
Measurement: gene expression by L1000 assay

Increased expression (11):
- ATP2B1 (ATPase plasma membrane Ca2+ transporting 1)
- CYP51A1 (cytochrome P450 family 51 subfamily A member 1)
- DDIT4 (DNA damage inducible transcript 4)
- HMGCS1 (3-hydroxy-3-methylglutaryl-CoA synthase 1)
- HMOX1 (heme oxygenase 1)
- INSIG1 (insulin induced gene 1)
- ITPRID2 (ITPR interacting domain containing 2)
- MARCHF6 (membrane associated ring-CH-type finger 6)
- MSMO1 (methylsterol monooxygenase 1)
- MXI1 (MAX interactor 1, dimerization protein)
- OXSR1 (oxidative stress responsive kinase 1)

Decreased expression (12):
CTSK CFI SFRP4 LYZ XPO7 CTSH SPARC DCN DPT EPHA3 CTSG ALAS1
